BRD-K06712146_-666_MCF7_24.0_h_10.0_um
Homo sapiens, Harmonizome dataset LINCS L1000 CMAP Signatures of Differentially Expressed Genes for Small Molecules

Set type: small molecule perturbation
Association: gene-small molecule associations by differential expression of gene following small molecule perturbation
Measurement: gene expression by L1000 assay

Increased expression (17):
CAMK2N1 SMAD3 SULF1 GDF15 RARRES1 DDIT4 MKRN1 STC2 BLNK ASNS CPA3 RND3 BHLHE41 1060P11.3 CYBB DUSP4 MYC

Decreased expression (21):
SCD, MT1E, ID1, GGH, RGCC, HOPX, RGS1, SPINK5, ADH1B, H2AZ2, BCHE, ID2, CKS2, AQP3, MT1F, GPX3, POSTN, CXCL8, TFPI, TNFSF10, GNAS
